Organism: Homo sapiens
Source: Harmonizome dataset LINCS L1000 CMAP Signatures of Differentially Expressed Genes for Small Molecules
Set type: small molecule perturbation
Association: gene-small molecule associations by differential expression of gene following small molecule perturbation
Measurement: gene expression by L1000 assay

Increased expression (65):
- 1060P11.3
- ANXA1 (annexin A1)
- ASNS (asparagine synthetase (glutamine-hydrolyzing))
- ATF3 (activating transcription factor 3)
- ATF4 (activating transcription factor 4)
- ATP2B1 (ATPase plasma membrane Ca2+ transporting 1)
- BCAT1 (branched chain amino acid transaminase 1)
- BHLHE41 (basic helix-loop-helix family member e41)
- CARS1 (cysteinyl-tRNA synthetase 1)
- CBS (cystathionine beta-synthase)
- CDKN1B (cyclin dependent kinase inhibitor 1B)
- CEP57 (centrosomal protein 57)
- CHAC1 (ChaC glutathione specific gamma-glutamylcyclotransferase 1)
- CHI3L1 (chitinase 3 like 1)
- CRISP3 (cysteine rich secretory protein 3)
- CSRP1 (cysteine and glycine rich protein 1)
- DDIT4 (DNA damage inducible transcript 4)
- DOK5 (docking protein 5)
- EIF4EBP1 (eukaryotic translation initiation factor 4E binding protein 1)
- GADD45A (growth arrest and DNA damage inducible alpha)
- GARS1 (glycyl-tRNA synthetase 1)
- GATAD1 (GATA zinc finger domain containing 1)
- GOT1 (glutamic-oxaloacetic transaminase 1)
- GRB10 (growth factor receptor bound protein 10)
- HLA-DQA1 (major histocompatibility complex, class II, DQ alpha 1)
- HMOX1 (heme oxygenase 1)
- IFRD1 (interferon related developmental regulator 1)
- IGF1R (insulin like growth factor 1 receptor)
- LGALS3 (galectin 3)
- LOXL1 (lysyl oxidase like 1)
- LTF (lactotransferrin)
- LYZ (lysozyme)
- MAFF (MAF bZIP transcription factor F)
- MAPKAPK5 (MAPK activated protein kinase 5)
- MICAL2 (microtubule associated monooxygenase, calponin and LIM domain containing 2)
- MT1M (metallothionein 1M)
- MTHFD2 (methylenetetrahydrofolate dehydrogenase (NADP+ dependent) 2, methenyltetrahydrofolate cyclohydrolase)
- MYC (MYC proto-oncogene, bHLH transcription factor)
- NIBAN1 (niban apoptosis regulator 1)
- PELI1 (pellino E3 ubiquitin protein ligase 1)
- PHGDH (phosphoglycerate dehydrogenase)
- PSAT1 (phosphoserine aminotransferase 1)
- PTN (pleiotrophin)
- PTX3 (pentraxin 3)
- RSL1D1 (ribosomal L1 domain containing 1)
- SAMD4A (sterile alpha motif domain containing 4A)
- SARS1 (seryl-tRNA synthetase 1)
- SCGB2A1 (secretoglobin family 2A member 1)
- SERPINA1 (serpin family A member 1)
- SHMT2 (serine hydroxymethyltransferase 2)
- SLC1A3 (solute carrier family 1 member 3)
- SLC7A1 (solute carrier family 7 member 1)
- SLC7A11 (solute carrier family 7 member 11)
- SORL1 (sortilin related receptor 1)
- SPP1 (secreted phosphoprotein 1)
- STC2 (stanniocalcin 2)
- STK26 (serine/threonine kinase 26)
- TAGLN (transgelin)
- TFPI2 (tissue factor pathway inhibitor 2)
- TIMM9 (translocase of inner mitochondrial membrane 9)
- TMEM47 (transmembrane protein 47)
- TNFAIP6 (TNF alpha induced protein 6)
- UFM1 (ubiquitin fold modifier 1)
- WARS1 (tryptophanyl-tRNA synthetase 1)
- YARS1 (tyrosyl-tRNA synthetase 1)

Decreased expression (45):
- IMPA2 (inositol monophosphatase 2)
- LBH (LBH regulator of Wnt signaling pathway)
- SETBP1 (SET binding protein 1)
- EFEMP1 (EGF-like fibulin extracellular matrix protein 1)
- LIG1 (DNA ligase 1)
- DDX3Y (DEAD-box helicase 3 Y-linked)
- CYP1B1 (cytochrome P450 family 1 subfamily B member 1)
- EIF1AY (eukaryotic translation initiation factor 1A Y-linked)
- CLCA2 (chloride channel accessory 2)
- IRF8 (interferon regulatory factor 8)
- RPS4Y1 (ribosomal protein S4 Y-linked 1)
- NDN (necdin, MAGE family member)
- MAF (MAF bZIP transcription factor)
- MCM5 (minichromosome maintenance complex component 5)
- H1-10 (H1.10 linker histone)
- DLK1 (delta like non-canonical Notch ligand 1)
- PCLAF (PCNA clamp associated factor)
- SRSF5 (serine and arginine rich splicing factor 5)
- OPN3 (opsin 3)
- MCM2 (minichromosome maintenance complex component 2)
- PTCH1 (patched 1)
- FBLN1 (fibulin 1)
- METRN (meteorin, glial cell differentiation regulator)
- COL4A1 (collagen type IV alpha 1 chain)
- COL4A6 (collagen type IV alpha 6 chain)
- CLIC3 (CLIC family member 3)
- DTL (denticleless E3 ubiquitin protein ligase adapter)
- CALR (calreticulin)
- FXYD3 (FXYD domain containing ion transport regulator 3)
- BST2 (bone marrow stromal cell antigen 2)
- STMN1 (stathmin 1)
- ALDH9A1 (aldehyde dehydrogenase 9 family member A1)
- LGALS1 (galectin 1)
- POLE2 (DNA polymerase epsilon 2, accessory subunit)
- FADS2 (fatty acid desaturase 2)
- AMFR (autocrine motility factor receptor)
- SFRP1 (secreted frizzled related protein 1)
- VCAN (versican)
- CTSV (cathepsin V)
- FGB (fibrinogen beta chain)
- MGP (matrix Gla protein)
- MCM6 (minichromosome maintenance complex component 6)
- MSL1 (MSL complex subunit 1)
- COL4A2 (collagen type IV alpha 2 chain)
- TMEM97 (transmembrane protein 97)

Gene set: BRD-A20243730_-666_NPC_24.0_h_10.0_um
